Organism: Homo sapiens
Source: Enrichr library RummaGEO DrugPerturbations 2025
Set type: genes differentially expressed after treatment with a drug or compound
Resource: https://rummageo.com/

Up-regulated or higher (436):
DCT ASAH1 MINDY3 ZNF487 IFI6 CAMK4 CTSH SYNJ2BP ILKAP SRGAP2C TBX2 PIK3CB AP1G2 RSF1 TPRG1L ARL8A TGIF1 CPEB2 MICAL1 MPPE1 SMG9 STX17 TMEM132D REV3L GUF1
EEA1 ZNF268 VANGL2 SNCA ADGRB3 CHKA FOS CACNB1 VPS8 VILL OPTN ISG20 SPECC1 CCL28 GPAT4 ZEB2 WHAMM DORIP1 NPC1 FHIP2B GPR137B SLC27A3 ANKRD28 NBPF1 PRKD1
ARAP1 GNPTAB SLX4IP ZNF532 SAP30BP UBL3 PRAME RETSAT NIBAN1 VPS53 APPBP2 ARMCX3 EPS15 BCL2L2 PGAP1 STXBP1 CA8 NIT1 CTSK ANKRD6 SLC16A6 NTAN1 CYBRD1 FBXO32 CABLES1
GGA3 ATG4B UBR1 PPFIA1 CORO1C CTNNB1 MEGF10 ITGA7 STAT3 TP53INP2 KRTAP19-1 SLC22A15 IRX1 ZBTB38 BLOC1S2 LINGO1 RXRG MFSD11 ZNF707 TACC1 ASAP3 SMCHD1 HOXA10 SELENOW DNAJA4
SLC9A8 AGO4 SEL1L SDSL TFAP2A RAB27A MBOAT2 BCL7A MRAS RALB PIK3C3 PODN SNX10 WDR83 TM4SF1 SATB1 LZTS1 CISH AMMECR1L LRCH1 RRAGD CCNDBP1 HEATR5A FRRS1 NUMB
ZFP36 EN1 FLACC1 LRRC37A3 IFI27L2 PRKCZ FAXC SLC24A5 CTTN WASHC2C ZNF621 FSTL5 METTL2A TPCN2 BEST1 WDFY1 PPCS SFT2D2 C3orf85 DNAJC25 UGGT2 FBXL12 ABTB1 BNIP2 KLHL36
DAB2 PITX1 DKK2 SLC15A4 EVI2B TBC1D7 GPATCH8 VIPAS39 CPEB1 EFL1 TRAK2 RAB6A TMEM131 NPC2 CDC37 MTUS1 MRRF EPB41L3 SETDB2 MCTP2 SLC6A13 AHCYL1 SECISBP2L CORO7-PAM16 ITGAX
SPTBN5 BFAR PCTP ADAMTS5 PSEN1 INVS H3-7 CREM GDPD5 RUNX1T1 CD47 GABRA5 ACER3 FBXL4 PLD2 TNFAIP3 MVP CTSL NHSL1 PPARGC1A SLC38A7 FRMD4B LYSET TBC1D3D MOAP1
NBPF12 NBPF3 PRKD2 NPLOC4 RENBP ZNF557 SERINC5 SCIN KIF16B GIT2 ARHGAP10 ABCA5 HELZ KDM5B TFF3 TMED10 PHTF1 TMEM260 TRPM7 ARPP21 PPP1R3B UBXN11 USP25 FOXO1 GMIP
OSTM1 CHL1 CCNG2 ENGASE SLC17A5 RABGAP1L GAB2 PTH2R SERPINB8 CDK19 FCMR STRADA DGKQ DMPK ATP9B WIPI1 GSTO1 ST3GAL5 MYL12B P4HA2 COG3 PSEN2 EVC2 ZNF717 ZDHHC11B
RCBTB1 PAFAH1B1 NARS2 SEMA6A ROCK1 IQGAP1 PRX FNDC3A CIRBP TNFRSF14 BCAS3 FARP2 NBPF26 MCM9 LITAF RPS6KA5 CARD14 PAAF1 MLPH GK SMPDL3A ATP6V1B2 CTBS METTL16 ATP6V0D2
NADSYN1 NUDT9 DOCK7 MAPK8IP3 SOX6 CERT1 USP32 FRMD6 SPRING1 TEPSIN TRIM21 PCDHB16 SPAG9 ATP6V1G1 VWA8 GLOD4 DHRS7 METTL23 RECQL5 RAB6B COG1 ALS2 DAAM2 MREG ZFYVE1
WDR37 SNX14 POPDC1 IKZF2 IRX2 SMG7 WHRN MITF SGK1 PIP4K2A TIMP2 PCMT1 TRPM4 SSH3 ACVR1C PHACTR1 ARHGAP21 KLF6 BASP1 RETREG3 GRK3 RAB38 CDK2 RASD2 PRKAR1A
KAT2B WDPCP COL19A1 WASHC2A CTNND2 P2RX7 ZNF749 PAG1 IRF3 SLC26A11 SLF2 GASK1B RRAGC TCP11L1 GREB1 TMEM255B PHLDA1 PTPRD APOLD1 STX7 CHFR SLC18B1 PTPRM C1orf115 PANK4
TBCK GPM6B SORBS1 STX2 CPT1A EMSY PDE10A TANC1 BTG1 EMP1 ECM1 LRRC37A2 CHURC1-FNTB ACD SRD5A3 GLUL MTMR10 ARFGAP1 TBC1D3L USP47 PPP6R3 TTLL7 KLHL29 MYO1D PYGL
TOGARAM1 APH1B CSGALNACT2 TMBIM1 ADAMTSL5 SYNRG BRD1 GLTP SLC8B1 BMPR1A USP6NL UVRAG CHORDC1 ANTXR1 QPCT CELF2 CLDN15 USP36 RELCH ING5 TCIRG1 GPNMB AKT1 TYK2 ZNF611
CAMK2D SENP7 MAGEA9B SNX30 UAP1L1 ABRACL SPATS2 SH3BP5 PPP1R15A HEXIM1 ACOX1 HMOX1 YTHDC2 SLC39A6 TSPAN15 CNTNAP4 MAP3K6 PNLDC1 LETMD1 ZNF383 NLGN4Y ST6GALNAC2 EMB INPP4B ZNF91
MCOLN3 GPR107 CHMP1B NHLRC3 SESTD1 CXADR GPR161 SYF2 SLC5A8 LNX2 GCDH

Down-regulated or lower (621):
CYB561, EFNB2, C1QBP, ENAH, CENPV, FABP7, ACSS1, TARS2, GMNN, ZNF695, EIF2AK4, TASP1, ZBTB9, CSRNP1, ELAVL1, SAFB, SLC16A9, ERGIC1, COL5A1, MCM5, PLEKHN1, TUBB, SSRP1, MLF2, CCL2,
LAPTM4B, MYEOV, ZNF518A, M6PR, PALLD, TSFM, DLAT, PSMG1, PRDX5, GPANK1, RHNO1, GNA12, SEM1, E2F1, ZNF217, RAB31, XPO6, MEX3A, ELOC, ERRFI1, UCHL3, INTS7, CDC42EP3, STK35, SCRN1,
CCT2, WDR74, XPOT, SV2A, SRI, REXO2, COPS6, POP7, NCBP1, EBNA1BP2, THOC3, LYRM1, CHRAC1, CCT4, AIF1L, XPO5, RUNX2, LSM6, TRPS1, PTDSS1, ARSJ, YWHAH, IDH3B, DIXDC1, MEPCE,
FZD2, PDE1C, CTNNAL1, GOLM1, PARP1, ATP5PF, EPHX1, POLA2, ASCC2, LDHA, FBXL14, CHAF1A, DNAJC9, PTGER2, ZNG1E, MCTS1, SQLE, TPI1, SNRNP40, MAGEC2, DNM1, SMC1A, FOSL1, HEATR1, TXNDC17,
AP2M1, SLC39A14, NOLC1, EPDR1, TNFRSF1B, UBE2H, LSM3, FKBP4, HTR7, SINHCAF, ZEB1, WWP2, DPY19L1, FBL, OSBPL3, ALDH3A2, MRPL42, AOAH, PAICS, ATN1, CRYBG1, MT1A, PRPF38B, HOXB2, FEN1,
PARP12, PRPS1L1, EXO1, ZBTB12, SLC19A1, PTPRF, PPIA, H2AZ2, LCTL, HNRNPK, PSMC2, FARSB, EWSR1, SRPRA, NDUFA9, TMEM14C, KPNB1, TGIF2, ATP1B1, METTL13, DLX5, ROBO4, TRIM16, CKAP5, TMPRSS5,
CEBPZOS, UQCRQ, NANP, TMEM243, XRCC6, SHMT1, SSR1, TRIP13, ILF3, MYO1E, CALD1, SLC17A9, SRSF1, BET1, NFE2L3, DISP1, KIFC1, TUBA1B, KIF20A, ANXA1, PRPF19, HOXB7, TRIM24, SLC16A1, HSF2,
ZNF488, ERH, PRMT6, BUD13, CDC6, CSF1, INTS8, TIMCC, CCDC77, CENPH, PARK7, STMN3, DIRAS1, ASIC1, SYNPO, PPP2R2A, FAM3C, ADIPOR2, KLHL42, JPT1, PSPH, IL15RA, KCNN4, NUP155, UBE2C,
NCAPD3, PRKAR2A, SEPTIN8, THOC6, NAP1L4, HSPA9, LMNB1, BLMH, HYI, WEE1, CDK12, PSMA4, YWHAQ, IL11, ARMC6, EZH2, MRPS6, AIM2, LRRC61, AAAS, BNIP1, XRCC3, LARP6, GNG2, SSBP1,
CSRP2, MTHFD2, DCP1A, SLC43A2, ILF2, ETF1, RRP7A, ZNF365, KLF5, DPF2, CSE1L, ATP5MG, POU3F2, GEMIN5, PCNA, NOL6, ARF3, DHX16, ENO1, RPS6KA3, TRAP1, POLA1, SNX5, COA1, SUPT16H,
ADSL, PSMD2, WBP11, HNRNPC, HLA-DMA, CYP51A1, TTF2, FKBP11, TOR3A, TMEM97, DTX3, GPX3, IGF2BP2, CENPW, ADARB1, EPHB2, SDHD, TMEM237, DDX11, MTREX, CRACR2A, PWP2, CCT7, RBM8A, ATP5MC1,
E2F7, TCF7L2, DFFA, CKAP4, COA7, PLOD2, PPA1, NCAPD2, TMEM106C, NR2F2, NKX2-5, GSR, GCSH, GNB5, PRDX1, MKI67, TRAF4, CDK6, MAPRE1, PRC1, CDH2, FOXC1, U2AF1, SEC14L2, DNTTIP1,
CNPY2, RPS6KA1, KRABD3, UNG, NACA, NOL7, HPCAL1, MDC1, PCDH18, HMGN2, PRDX4, TXNDC5, USP13, POGLUT3, HELLS, RUVBL1, PES1, FSTL3, RAI1, POLR1D, MRPL1, RBBP7, RBM28, SLC29A2, TLR4,
ETFRF1, CDK14, TFDP1, SLC12A8, KDELR2, CNN3, SLC1A3, GPAT3, CDK2AP1, HNRNPAB, PFDN6, DARS2, AGK, NTHL1, TBC1D8, EIF3B, CASK, MRPL36, ERI1, ABLIM3, STX1A, PTMA, FGF13, GNAS, LDHB,
WDR4, TRPV2, RIDA, ACSL1, RNASE1, TMEM109, UQCC2, FZD6, EIF4H, SH3D19, FLT1, PRKCA, CCT6A, ALDH1A3, MRPL51, PSMA2, POLR1G, PA2G4, RIOX2, AATF, CDC5L, SNAI1, HOXC13, RARG, RASSF8,
TBXAS1, DCAF12, CTNNBIP1, DNM1L, JPT2, SCO1, CCDC34, MSH6, ASPH, TUSC3, FANCD2, MICAL2, UBTF, LMCD1, HMGN1, NME5, THOP1, PRRX1, MCM7, CLMP, RIN2, PEG10, TCF19, RANBP1, TOMM34,
AXL, TCOF1, CCT8, SNRPG, MTCH2, DPY19L2, RNF26, LYRM4, EIF4G1, EPB41L2, MSI2, HMBS, SLC5A3, GINS1, IL1RAPL1, LGR4, HUNK, ARL4D, ASF1B, MGAM2, TRIP6, EPHA2, DESI2, EPHB4, RPS14,
GGCX, PSMD4, PPIL1, CDCA7L, HNRNPD, MCM4, GMPS, RRM1, CHCHD2, HNRNPU, ST20-MTHFS, ZCRB1, SPAG5, CCDC28B, CEMIP2, ABHD16A, CCT5, PHF20, SLC25A37, EIF6, OXCT1, PHKA2, NOC2L, SNU13, GLO1,
TRERF1, CMTM7, CDC45, PTTG1, RFC4, TOMM6, SCAF4, RPS27A, DHFR, NSD2, DDX18, RCAN1, CCT3, EPS8, MACROH2A1, UBASH3B, SFRP1, PLS1, FEZF2, PRSS23, PRRT2, XTBD1, SDC4, ADNP2, SF3A3,
TRAM2, C5orf34, C2CD2, SLIRP, SAMD1, RFX5, NRM, SNRPD2, HDGF, ID1, YWHAG, CTPS1, UTP18, SMAD3, MRS2, PRSS12, DDX10, STT3A, SEC14L3, BAALC, SRFBP1, SPIRE2, VKORC1L1, SYNM, MLLT11,
CFH, SH2D4A, NAT10, RNF128, PIP5K1A, PRKAR2B, PICALM, NECAP1, CDC42EP4, SNRPA, MCM3, FANCI, IRAK2, RAC2, SLC13A3, CYB5R2, NHERF2, CAND1, RPA3, GPR15, HOXC11, EIF2S2, TEF, NABP2, KHDRBS3,
POFUT1, ZIC2, RFX7, GTF3C2, HLA-B, NME1, AKR1B1, LGALS12, LOXL3, IPPK, AK2, MTHFD1, NDUFA6, SART1, MSN, NUP205, PMAIP1, KRT18, ANXA2, NUDC, NUCKS1, RHPN2, TENT4A, MCMBP, PPM1G,
FOXM1, STOML2, SRPK1, GPRC5A, FIGNL1, C2CD2L, FAM20B, PDHA1, SNRPE, TPBG, ARCN1, ABCC2, MCM6, ZMYND19, HINT1, SERBP1, HLA-DMB, RFC2, C2orf68, OR8J2, POLR3H, NREP, EIF5AL1, EI24, STIM2,
TOMM22, RBM7, PHB2, KARS1, NRP1, PIM2, KLHDC3, RBM12, SLC25A10, WWTR1, MRM2, NONO, LSM2, DTL, ORAI2, HLA-DOB, DENND3, ZDHHC2, PABPN1, SOAT2, TOMM5, INTS13, DNAJA3, PGK1, PPT1,
WDR77, IRAK1, FDPS, NRIP1, MRPS18B, MICU3, EXT1, NUP160, GNL3L, NUP153, FANCG, NCAPG2, RRP1B, CSNK2A2, PDAP1, ZCCHC3, STMP1, CDC25B, EPB41L1, MX2, CSTF2

Gene set: GSE213588 9 V 1 TRAMETINIB HUMAN
Study: GSE213588
